# CRCGN013_HEPG2_24H:K12

Organism: Homo sapiens
Source: Harmonizome dataset Carcinogenome Chemical Perturbation Carcinogenicity Signatures
Set type: small molecule perturbation
Association: gene-small molecule perturbation associations by differential expression of gene following small molecule perturbation
Measurement: gene expression by L1000 assay

vorinostat 0.63 um perturbation at 24 h in HEPG2 (Carcinogenome)

Increased expression (237):
UBE2L6, LCN2, FOXO4, LRP10, ST3GAL5, DNM1, CBR1, MLLT11, VPS28, NPDC1, CCNF, ALDOC, MYC, MVP, TIMP2, HMG20B, STIMATE, TIAM1, GPER1, ADRB2, HERC6, PLS1, SKIC2, ANO10, ABCC5,
REEP2, EPHB2, POLD4, ADGRE5, TCEA2, DUSP6, PRCP, E2F2, SNPH, TAC4, CHST8, HDGFL3, DNAJC15, DNAAF3, HS2ST1, PTPN12, CRABP2, DYNLT3, PTP4A3, TBXA2R, CGRRF1, PIK3R2, VAT1, XPNPEP1, ARFIP2,
BNIP3L, DRAP1, CIAO3, FXYD7, CLDN9, FAT1, ASIC4, CDC45, DOC2B, AARS1, SSBP2, PCSK1N, TCF15, BMP4, P4HTM, DENND2D, FKBP14, DAG1, HMX1, TUBB6, H2BC12, AMN, ARVCF, TIPARP, SNAPC2,
CDPF1, PRSS22, ELAVL3, ACBD4, ABHD6, FBXO2, HLA-DMA, OR3A3, EHD2, RNASE12, ADGRL1, TRIM11, BBC3, TGFBR2, MCTS1, CLDN6, TCFL5, RAB3A, MAP3K10, CPNE7, ADAM10, ROBO4, PTPRN, HDAC7, GPR162,
TSHZ2, RTN2, HSF4, DNAAF8, HEYL, TLE6, BAX, NFATC4, IKZF4, TAF1, PNMA3, KCNAB3, ADRA2C, CAMKV, IGFALS, FAM110D, MOK, EXTL1, VCY1B, MACO1, CYP11B2, PLEKHA4, EFNA3, DOK4, SHISAL1,
SHBG, DYNC2I1, MATN2, AHNAK2, PCDH1, WNT6, TNFRSF21, TUT1, DUX4, KIF3C, REM1, NT5DC3, MMP14, PADI1, GALNT8, CYB561, EPN2, SSTR3, NMNAT2, PRLH, IL22, TRPV5, HABP4, LYL1, TBPL1,
NT5M, CCDC71, EGR1, GRK1, NME7, KIFC3, KCNB1, P4HA2, MTNR1B, SERGEF, GPR45, PLD2, TNFRSF13B, ARHGDIG, RRS1, ADM2, RASL12, LIM2, ENO2, MEF2B, IRS1, CD2BP2, GDF2, FABP2, HYAL2,
ASIC1, GNB1L, CALU, FRMPD4, CELSR3, SFXN3, FOXH1, CRYGC, RTL10, GOLGA6L9, TPSG1, NOX5, LGMN, SAMD4B, ABHD11, APEH, CDK5R2, GIPC1, MNX1, OSTF1, CEND1, EVX1, CDKN2D, MRC2, DHRS7,
NR5A1, MAPK3, TSPO2, KDR, MAP3K12, ACOT8, MAPKAPK2, IFI27, PTMS, PRRG2, ALX3, SCGB1D1, SLC35C1, CDH22, DNAJC1, ARMC7, HERPUD1, FZD2, FNDC4, STXBP1, AHR, CLSTN3, NFKBIL1, PLAT, PLPPR2,
CNOT1, TRIB1, CARMIL1, GNAT1, NSG2, YIF1B, RHBDF1, PGM5, ATOSB, RPA3, APBA1, RAX

Decreased expression (178):
ADI1, ICAM3, PSMG1, CD320, PCNA, RPIA, SUV39H1, CASP7, ISOC1, SLC5A6, TMEM109, PKIG, POLR2I, NGRN, CCNA2, NFKBIA, PGM1, CHEK1, KEAP1, LRRC41, DNAJA3, TCERG1, CRELD2, ZNF586, TCTN1,
NUP85, GLOD4, CCNB1, LOC124907782, MSRA, DCK, STAP2, PARP1, RPS4Y1, TATDN2, SLC7A5, SACM1L, NUP62, BCL7B, ECH1, PLK1, RELB, CASC3, RRAGA, RCC1L, FAIM, GTPBP8, SPAG7, NUDT15, SLC25A13,
NT5DC2, PCBD1, PHF2, CDC25A, TMEM147, MCM5, FIS1, TARBP2, KDM3A, DERA, CDC25B, HRAS, GNPDA1, PLOD3, ZBED1, ATF5, MRM3, AGMAT, USP39, ITGAE, COPS7A, LRIG1, EGF, REEP5, PPP2R3C,
CCP110, RBM14-RBM4, UBE2C, PCCB, DCAF17, POLA2, CARS2, SOAT2, AURKB, MAPK13, MCCC2, LYRM1, HSD17B11, ZDHHC6, MRPS2, USP1, TTC4, TRAF1, TM9SF3, PPP1R8, MYBL2, FANCG, NELFB, TBCB, QDPR,
SDF4, NNT, MB, ATMIN, FBXO7, ATAD2B, CDK1, FGR, PSMB6, CAB39, DCTD, THOP1, CPNE3, TOR1A, EXOSC8, BUB1B, PSMD8, FOXM1, PROS1, FGFR4, RFNG, TMEM11, CAPN3, ENO3, MCM10,
SPG21, XRCC6, CAPNS1, CMPK1, DNAJC11, MELK, MRPS16, MRPL39, TTK, ABCF3, CCT7, FAM193A, AURKA, TSPAN8, CDK4, COX7A1, PRPF4, ATP2A1, POLR1A, ECHS1, MYBPC1, SCCPDH, CPSF7, PHF11, GPN1,
SNX11, ENTPD6, TLCD3A, RFC3, TIMELESS, SHCBP1, SMYD5, MCM7, SF3A1, ENTR1, DPP8, DEPDC1, C2CD5, KRCC1, NUP43, USP11, ZMIZ1, CRTC3, NPLOC4, CNDP2, POLE2, SPAG4, CASP3, CDC6, PDSS1,
PUM2, BLCAP, SLC67A2
